CPC015 MCF7 6H-benzoxiquine-10.0
Homo sapiens, Enrichr library LINCS L1000 Chem Pert

Set type: genes differentially expressed after treatment with a drug or compound
Resource: https://clue.io/

Up-regulated or higher (16):
- CPNE6 (copine 6)
- NCR3 (natural cytotoxicity triggering receptor 3)
- METTL4 (methyltransferase 4, N6-adenosine)
- NOC2L (NOC2 like nucleolar associated transcriptional repressor)
- MEIS3P1 (Meis homeobox 3 pseudogene 1)
- ARL6IP1 (ARL6 interacting reticulophagy regulator 1)
- LOC100170939
- RPAP1 (RNA polymerase II associated protein 1)
- NBR1 (NBR1 autophagy cargo receptor)
- MAP2K2 (mitogen-activated protein kinase kinase 2)
- BNIP3L (BCL2 interacting protein 3 like)
- CASKIN2 (CASK interacting protein 2)
- MTMR7 (myotubularin related protein 7)
- ALDH18A1 (aldehyde dehydrogenase 18 family member A1)
- KCND3 (potassium voltage-gated channel subfamily D member 3)
- ARSD (arylsulfatase D)

Down-regulated or lower (7):
GYG2, ASIC2, ADRB3, AGK, DHX29, ATP2C1, COPS8
